Organism: Homo sapiens
Source: Enrichr library LINCS L1000 Chem Pert
Set type: genes differentially expressed after treatment with a drug or compound
Resource: https://clue.io/

Up-regulated or higher (42):
- RPL31 (ribosomal protein L31)
- SCNN1A (sodium channel epithelial 1 subunit alpha)
- PIEZO2 (piezo type mechanosensitive ion channel component 2)
- SELENOP (selenoprotein P)
- SATB1 (SATB homeobox 1)
- TMEM47 (transmembrane protein 47)
- SFTPB (surfactant protein B)
- H2BC5 (H2B clustered histone 5)
- HSP90B1 (heat shock protein 90 beta family member 1)
- LOC100505650
- H2AC6 (H2A clustered histone 6)
- ZNF423 (zinc finger protein 423)
- ASS1 (argininosuccinate synthase 1)
- RGS4 (regulator of G protein signaling 4)
- MT1M (metallothionein 1M)
- AGT (angiotensinogen)
- SLC1A1 (solute carrier family 1 member 1)
- MAGED2 (MAGE family member D2)
- CLEC3B (C-type lectin domain family 3 member B)
- FABP4 (fatty acid binding protein 4)
- AMFR (autocrine motility factor receptor)
- TP53I3 (tumor protein p53 inducible protein 3)
- PRDX2 (peroxiredoxin 2)
- UBXN4 (UBX domain protein 4)
- ISG15 (ISG15 ubiquitin like modifier)
- CDH6 (cadherin 6)
- RBP4 (retinol binding protein 4)
- GLS (glutaminase)
- FKBP14 (FKBP prolyl isomerase 14)
- SLPI (secretory leukocyte peptidase inhibitor)
- EFNB2 (ephrin B2)
- INTS3 (integrator complex subunit 3)
- SERPINB1 (serpin family B member 1)
- SEL1L3 (SEL1L family member 3)
- ARMCX2 (armadillo repeat containing X-linked 2)
- DOK5 (docking protein 5)
- ADAMTS1 (ADAM metallopeptidase with thrombospondin type 1 motif 1)
- PRKCZ (protein kinase C zeta)
- AAMDC (adipogenesis associated Mth938 domain containing)
- FOLR1 (folate receptor alpha)
- PGGHG (protein-glucosylgalactosylhydroxylysine glucosidase)
- ADIRF (adipogenesis regulatory factor)

Down-regulated or lower (156):
APOBEC3B, ASF1B, ASPM, ATAD2, AURKA, AURKB, BARD1, BIRC5, BRCA1, BUB1, BUB1B, CALML5, CCL19, CCNA2, CCNB1, CCNB2, CCNE2, CCNF, CDC20, CDC25A, CDC45, CDC6, CDCA3, CDCA4, CDCA8,
CDK1, CDK2, CDKN2C, CDKN3, CDT1, CENPA, CENPF, CENPU, CEP55, CXCL9, DBF4, DCK, DEK, DHFR, DLGAP5, DNAJC9, DNMT1, DONSON, DSCC1, DTL, ECT2, ESPL1, EXO1, EZH2, FANCG,
FANCI, FBXO5, FEN1, FOXM1, FZD10, GATM, GGH, GINS1, GINS2, GTSE1, H2AX, H2AZ2, HJURP, HMGB2, HMMR, ITM2A, KIF11, KIF14, KIF15, KIF18B, KIF20A, KIF23, KIF4A, KNTC1, KYNU,
LEF1, LHX2, LIG1, LMNB1, MAD2L1, MAFB, MCM10, MCM2, MCM3, MCM4, MCM5, MCM6, MCM7, MELK, MKI67, MUC5B, MYBL1, MYBL2, NCAPD2, NCAPG, NCAPG2, NCAPH, NDC80, NEIL3, NEK2,
NELL2, NEMP1, NET1, NSD2, NUSAP1, OIP5, PARP2, PBK, PCLAF, PCNA, PLK1, PLK4, POLA2, POLD1, POLE2, PRC1, PRIM1, PTTG1, RACGAP1, RAD51, RAD51AP1, RANBP1, RFC2, RFC3, RFC4,
RHOBTB3, RNASEH2A, RRM1, RRM2, SCML1, SHCBP1, SLBP, SMAD1, SMC2, SMC4, SPAG5, SPC25, SPDL1, STMN1, SUV39H1, TACC3, TIMELESS, TK1, TMEM97, TMPO, TOP2A, TPX2, TRIP13, TROAP, TTK,
TYMS, UBE2C, UBE2S, USP1, YKT6, ZWINT

Gene set: LJP006 HS578T 24H-palbociclib-1.11
